Organism: Homo sapiens
Source: Enrichr library LINCS L1000 Chem Pert
Set type: genes differentially expressed after treatment with a drug or compound
Resource: https://clue.io/

Up-regulated or higher (50):
PSME2 CD164 ZP2 VPS26C ARL6IP1 CCL18 ZNF839 ZNF84 ZNHIT1 GNAS ZZEF1 CPS1-IT1 BRD4 DYRK1B ANKRA2 ZNRF4 ZRSR2 CDC42 KAT7 PRY EIF1AX MISP G3BP1 KIAA0753 ZSCAN16
ZSCAN12 EDA2R GYS1 NTRK2 ASMT PMM2 DNAH9 BLCAP DLK2 EPAS1 ASB4 C6orf62 BLM ZPBP CYSLTR2 ADH5 EFCAB11 AMZ2 ZYX CENPM CREB1 TSEN2 CENPN CPS1 HAGH

Down-regulated or lower (37):
- ALDH7A1 (aldehyde dehydrogenase 7 family member A1)
- ASAP2 (ArfGAP with SH3 domain, ankyrin repeat and PH domain 2)
- ATF4 (activating transcription factor 4)
- BAZ2A (bromodomain adjacent to zinc finger domain 2A)
- BCL6 (BCL6 transcription repressor)
- CACNB2 (calcium voltage-gated channel auxiliary subunit beta 2)
- CALU (calumenin)
- CAPN10 (calpain 10)
- CCDC30 (coiled-coil domain containing 30)
- CDC14A (cell division cycle 14A)
- COL4A3 (collagen type IV alpha 3 chain)
- CSGALNACT2 (chondroitin sulfate N-acetylgalactosaminyltransferase 2)
- DNMT3A (DNA methyltransferase 3 alpha)
- ERO1A (endoplasmic reticulum oxidoreductase 1 alpha)
- GABBR1 (gamma-aminobutyric acid type B receptor subunit 1)
- GMFB (glia maturation factor beta)
- GNA11 (G protein subunit alpha 11)
- IER3IP1 (immediate early response 3 interacting protein 1)
- IFNGR1 (interferon gamma receptor 1)
- KCNA2 (potassium voltage-gated channel subfamily A member 2)
- KCNK5 (potassium two pore domain channel subfamily K member 5)
- KNL1 (kinetochore scaffold 1)
- KRT5 (keratin 5)
- LAMB4 (laminin subunit beta 4)
- LGMN (legumain)
- LPCAT4 (lysophosphatidylcholine acyltransferase 4)
- MAPK13 (mitogen-activated protein kinase 13)
- PHC1 (polyhomeotic homolog 1)
- PLPBP (pyridoxal phosphate binding protein)
- PTGDR (prostaglandin D2 receptor)
- PTPN21 (protein tyrosine phosphatase non-receptor type 21)
- SLC26A1 (solute carrier family 26 member 1)
- STAP2 (signal transducing adaptor family member 2)
- TCF12 (transcription factor 12)
- TMT1A (thiol methyltransferase 1A)
- ZNF821 (zinc finger protein 821)
- ZNF83 (zinc finger protein 83)

Gene set: CPC012 PHH 24H-BRD-K73155123-10.0
